# Genes Down-Regulated In HD Grade 2 Markers In Human Caudate Nucleus (HG-U133B) GSE3790

Organism: Homo sapiens
Source: Enrichr library HDSigDB Human 2021
Set type: gene signatures collected for Huntington's disease research
Resource: https://www.hdinhd.org/

Genes (519):
DGKH, GPR85, LRP11, FBXL16, NDUFA10, PCDHA6, WIPF3, KCTD1, ERICH3, PCDH20, ETNK1, B3GLCT, ROBO2, BTBD10, TRAPPC6B, SCOC, PCDHA8, GRIN2A, ABHD12B, PCDHA9, SCN4B, COX7B, MICU3, FBLL1, LRRN1,
PRRT1, LRRTM1, CRACDL, KIFC2, EPHA7, SHISA9, MKKS, CMPK2, VSTM2A, GPR158, RIC8B, DNAJC5, TMEM130, CNTNAP3B, BSPRY, DLX6, TRIM9, PCDH10, SLC25A23, RUNDC1, SCN2A, PDE7B, PPP1R9B, PCDHA1, BOLA3,
CARNMT1, EXOSC6, GPR137C, TMEM200B, ASAH2, GRIA3, XKR4, SEZ6L2, DIRAS1, PDPK2P, ZNF503, DACH1, ARHGAP20, RASD2, SNURF, DLG2, LRRC4B, PRKAG2, RAB9B, PNCK, TANC2, KIF5A, SORBS2, DCLK1, SERF1B,
SGPP2, STARD4, SLC32A1, PCDHAC1, ZCCHC18, MAL2, PCDH7, LRATD1, RNF150, SV2B, SLC5A7, NDFIP1, LGALSL, AAK1, SGTB, BRWD1, SERTAD4, SLC35D3, PCDHA7, CPNE4, NDRG3, PAK1, RELCH, MTA3, G2E3,
PGM2L1, DLC1, PNKD, RNF157, CELF2, FAR2, LNX1, BEND6, CALN1, PCDHB9, CYRIA, ELMOD1, IGFBPL1, SYNE1, NAPB, TMEM25, HABP4, ATCAY, ARPP21, GFOD1, PCDHA11, ATAD1, PARM1, TUSC3, FGF14,
CYP4X1, DLGAP1, MIB2, GALNT17, CELF4, DGKE, NAP1L5, UBE2T, PRKCB, HOOK1, TEF, TDRD9, KCNQ5, GLRB, PCDHA10, SNCA, SYNDIG1L, TMTC1, BCL11A, EPHX4, KISS1R, RBFOX3, STX1B, PRKAA2, SCAI,
STXBP5L, SLITRK6, AGAP2, CNFN, ARMCX4, OCIAD1, FAT3, FYRD1, MAGEE1, SERF1A, AKAP5, SCN2B, KIAA1549L, ITFG1, CPNE5, LRRC7, JPH3, EPHA4, GPR155, GDAP1, MAP4, ACTB, RIMS1, ADRB1, VAT1L,
TESPA1, CPLX2, HUWE1, DNAJA2, NCEH1, SMIM10, CXCL14, RERG, ATP2B2, MEG3, C1QTNF4, CEP41, NOS1, REPS2, NETO1, LRRC73, MAPK9, TAF4B, B4GALT6, DAB2IP, SLC2A13, ARPC5L, DGAT2, PDZD4, TIAM2,
RHBDD2, ABRACL, DOK6, FAM162A, ASPHD2, PPP1R1B, TLNRD1, SHANK2, GPR27, RAP1GDS1, RAB27B, CHRM1, KCNMA1, RUNDC3B, PRKCG, ATPAF1, HIGD1A, NEDD4L, PLPPR5, CNTNAP3, SPHKAP, SHANK3, ARL6, RAB6B, WSCD2,
TRNP1, CTXN1, CAMK4, SPOCK3, EPB41L4B, GNG7, DNM1L, GSKIP, FRAS1, PPP2R2C, AKIRIN2, MARCHF4, NDUFAF4, NEGR1, PKIA, GSK3B, KLHL13, EPB41, SSBP2, EIF5A2, DIO2, RPL27A, PPP1R1A, TTC7B, FBXO16,
LMTK2, KRT222, FAM171B, BCAT1, SH3BP1, MPP7, RGS7BP, PPP4R4, MAP7D2, ABLIM2, GABRD, NEXMIF, STRN, CACNA1B, GOLT1A, CACNA1E, DNAJC12, JPH1, TPM3, RBFOX1, EIF4E3, NCS1, SLC25A27, KCNC1, UNC80,
PCDHA3, ARHGAP26, PLEKHA6, JAKMIP1, LMBR1, ARMCX5-GPRASP2, SOWAHA, SLMAP, HENMT1, LPGAT1, EGR1, PTPN5, ARHGAP32, SMAP2, SNAP47, SUSD4, FRMPD4, ELAVL1, BEX2, STRIP2, ZDHHC23, CAMK1D, SYT4, NDFIP2, SLC25A40,
MAP2, VPS13A, SMOC2, TMEM121B, GLCCI1, ST8SIA3, MYO5A, NRXN3, MAPK1, DGKI, VSTM2L, RASGRF2, SLITRK4, CPLX1, RGS8, UBR3, ZMAT2, CNKSR2, INPP4A, B3GALNT1, EFR3B, OPRK1, EID2, LONRF2, SLC16A14,
BCL11B, AFF3, SCN8A, TRAPPC11, SNRPN, PACSIN1, ATL1, METTL9, PWWP2B, GABRB2, PPARGC1B, SLC35F1, GABRA4, ADCY1, DDX54, MIR100HG, BEX1, PPP1R9A, PPP2CA, SYT7, TOMM5, SYNPO, MXRA7, B3GNT2, ATP5MK,
ACAP3, SMIM10L2B, UBE2QL1, SCRT1, DCC, RAB39B, PITPNM3, JCAD, CACNB4, BAG4, JPT1, NGEF, JAZF1, CPT1C, SVOP, SYTL5, PCDHA5, EPHB1, LMO3, YPEL1, NRSN1, CFAP36, OSBPL8, FAXC, ANKRD34A,
DACH2, PRMT8, CCNY, CYB5B, RNF112, PDPK1, SFXN1, JPH4, DLGAP3, MZT1, GABRB3, ADCY5, SLC24A2, DPP6, NBEA, RBM20, CNTNAP3C, TMEM63C, HS6ST2, GLT1D1, HS3ST4, ZCCHC12, ARHGEF7, PCDHA4, NBDY,
GPRASP2, LRRC10B, STEAP2, SEZ6, SAMD5, SYT3, LNP1, DTNBP1, TRERF1, SGIP1, STMN3, FOXP1, UNC5A, PCDHAC2, HACE1, SH2D5, PCDHA13, RPS6KA6, YWHAG, CSMD1, GABRA1, CDC50A, UNC13A, FLT4, SVIP,
ARF3, LYSMD2, IL17RA, SLC35F3, MANEAL, BMPR2, PMEPA1, KCNIP2, NETO2, SUB1, ONECUT2, PRAG1, SH3RF2, NECAB1, ANKRD33B, PHF20L1, ZNF385B, KSR2, COA6, OCIAD2, GRIA2, CCDC34, LRRC4C, KCNIP4, SMIM10L2A,
SEPTIN3, PCDHA2, TMEM178A, CARMIL2, PCDHB10, YJEFN3, PGAP4, CSRNP3, KCNA2, SNHG8, PIANP, AKAP12, MACROD2, CCDC88C, CCM2, ADAM23, SYNPR, LHFPL4, TENM2, CHMP3, ACSL6, NT5C3B, RAB40C, FAM168B, PDP1,
PDXP, KCNA1, CELF5, TMEM196, HS3ST5, KCTD4, THOC3, RALGAPA2, SSBP4, SORCS1, KLHL29, FOXP2, ZNF667, SYT13, CDH8, TLN1, RABL6, ANKS1B, STXBP6, NXPH1, CNST, APBA1, TMOD2, OLA1, SGSM1,
HS6ST3, FKBP11, AGAP3, SYN2, HOMER1, PCP4L1, GUCY1A1, SEMA6B, ARGLU1, BBS7, ST7L, PLCXD2, PLXNA4, CLIP3, PSMG4, CAMK2N1, MPC2, RNF103-CHMP3, LHFPL3

Study: GSE3790
